Optn E50K Retinal Ganglion GSE145069 1
Homo sapiens, Enrichr library RNAseq Automatic GEO Signatures Human

Study: GSE145069
Set type: genes differentially expressed between conditions of a GEO RNA-seq study

Up-regulated or higher (250):
NPFFR2, MMD2, NTN3, GPR141, TLE2, TCEAL6, TSPYL5, RP4-682C21.2, EGF, ANKRD29, FAR2P2, FOXG1, NNAT, NPTX1, SLC6A12, SZT2, PRR5, LRRTM1, CORO6, TRPV3, ADAMTS2, FBN3, WFDC5, ARMCX4, STRA6,
MPPED2, TMOD1, ARHGAP22, HMCN2, IPCEF1, NOS2, CSMD1, ABCB6, PORCN, CHST9, LHFPL3, GIPR, GBX2, NUP210, PTPRS, NELFB, COL6A2, ALS2CL, KCNS3, KAZN, MICALL2, CHD5, RP11-43P5.1, MMEL1, INSRR,
CALY, AF186192.5, IGDCC4, ATP7B, KCNT1, RNF183, CLEC4F, PAQR9, HTR5A, ETV4, DOT1L, DLX5, BSCL2, ATP11A, MPPED1, EMILIN1, GPR35, NPHP4, LY6K, PCDH8, SLC22A23, CDH1, ALPL, LMTK1, TWIST2,
DOK7, IL18R1, SLC18A3, EHMT1, RP11-206L10.2, PKNOX2, ABC13-47488600E17.1, RTEL1, DPH7, PHACTR3, TNFSF9, OPTN, COL22A1, POU6F1, LY6H, NME8, ARMC3, KCNH3, UPK3BL1, CTC-559E9.6, PGGHG, NKX6-1, HOXB5, SP9, TSPY5P,
CFAP46, CCDC134, CHRNA2, TRIM17, SSX5, DUXAP7, NGEF, NR6A1, RPL4P6, MELTF, ENTPD8, RGS6, PRKCG, LYNX1, MRPL41, PCDHGA3, SPOCK2, RASSF5, SFXN5, PCSK1N, PDE1B, WFIKKN1, DLX6, ARRDC1, EXD3,
SGSM1, SLC46A1, RP4-614O4.11, MUC16, ABCA4, ZNF572, RP11-822E23.6, MEGF11, HNRNPA1P7, GRIN3A, SFRP4, HAS2, PITPNM3, KCNIP3, TMEM31, RBP4, RUNX1, SCN4A, UNCX, CDH4, AC007040.11, RP11-216M21.1, RPS4XP22, LDHD, POM121B,
OSBPL5, ABO, PCDHA13, RP11-613M10.8, SSXP10, THEM6, PLEKHD1, NECAB3, ANK1, OLA1P1, EMX2, CLEC2A, RNASE1, PRAF2, IGSF9B, RADIL, HDAC4, TCERG1L, CTXN3, RP11-274B21.2, VAX2, CDK4P1, TBR1, ZNF157, DMRTA2,
SPAG4, MDGA1, TBX20, SPAG6, LCN9, RBFOX1, SLC47A2, PILRB, NWD1, AP000304.12, ZIC1, CYP2D6, ALDH1A2, PLXDC1, SLC9A5, FCHO1, TSPEAR, KCNK9, MZF1, DMRT3, SNX20, RP11-30B1.1, NOXA1, SYT17, PNPO,
SRRM2, RP11-561C5.4, KCNIP1, VAX1, SCUBE1, CMKLR2, H2BC19P, ALX4, PCOLCE, GLRA2, AC010980.2, ALDH16A1, SHH, ASIC4, WDR13, CD207, GLB1L3, EEF1DP4, ADARB2, ADAT3, CACNA1H, RP4-669P10.19, CASTOR2, DCHS1, FAM174B,
LHX5, NLGN2, GDA, RIMBP2, SLCO3A1, ZNF506, EMX1, PTPRVP, FHOD3, GALNT9, SPON2, LZTS1, ARAP1, NECTIN1, SYNGAP1, GGT7, DBH, CRYGN, RP11-462H3.2, SPTBN5, PIR, RREB1, EXTL1, NDUFAF1, RP11-188C12.2

Down-regulated or lower (250):
AADAT, ABCB10, ABCB4, ABI3BP, ABLIM1, AC108463.2, ADGRB3, ADGRL2, ADSS2, AFF2, AFG2A, AGAP7P, AGGF1, AHR, AL022397.1, ALCAM, ALDH1A1, ALKBH8, ANKRD28, ANKRD44, ANO3, ANO6, AP000275.65, APBB2, ARAP2,
ARB2A, ARHGEF3, ARPP21, ASAP2, ATF6, AZI2, BEX5, BHMT, BTBD9, BTF3, CA2, CACNA2D1, CAMK4, CBLL1, CCK, CCPG1, CCSAP, CDC42SE2, CDS1, CES1, CGGBP1, CH507-152C13.3, CHI3L1, CHMP4C, CLCN4,
CLEC3A, COL14A1, COL6A3, COLGALT2, CPA6, CPXM2, CRIM1, CRYAA, CRYAB, CRYBA1, CRYBA4, CRYBB1, CRYBB2, CRYBB3, CRYGC, CTC-451P13.1, CTD-2554C21.2, CTD-3199J23.6, CXCL12, CYP2C8, CYP4X1, CYTL1, DCBLD2, DHRS4, DHRS4L2,
DNAH5, DNAJC21, ECHDC1, EEF1A1P11, EFNB2, ENOX2, ENPP4, ENTPD1, EPB41L3, EPHA5, EPRS1, EPYC, FAM20B, FAM50B, FIGNL1, FILIP1L, FOXA3, FPGT, FPGT-TNNI3K, FUNDC1, GALNT15, GALNTL6, GATA3, GDF10, GDF6,
GJA3, GOLGA4, GON4L, GPR37, GPSM3, GRPEL2, HIVEP1, HLA-DQB1, HMGB3, HNMT, HS3ST3B1, HSPH1, HTRA3, IARS2, IFI16, IFIH1, IL12A, ITSN2, KCND2, KCNMB2, KIAA0408, KIF13A, KLHL8, KPNA4, KTI12,
LARS1, LDB3, LDHAP4, LIM2, LOXL4, LPL, LRAT, LRPPRC, LRRC61, LRRC8D, LRRTM3, LYPD6, MAB21L2, MARCHF1, MCEMP1, MEGF9, MEI4, MGARP, MIMS2, MKX, MSX1, MTHFD1L, MTMR1, MYO1D, NAMPT,
NARS1, NCOA7, NECTIN3, NEK9, NFYB, NPBWR1, NR2F2, NTNG1, OGFRL1, OSBPL3, OSGIN2, OTOA, PARM1, PBX3, PCDHB11, PCDHGA2, PCDHGA5, PHF3, PIK3CA, PIK3R1, PLEKHA8P1, POU2F2, PRDM8, PRNP, PRPF18,
PSG2, PTBP3, PTPRM, PTPRR, PXDNL, PYROXD1, RAB12, RAB39B, RASGRP1, RBMS3, RGMB, RIGI, RIOX2, RND3, RNF180, RORB, RP11-325O24.5, RP11-724O16.1, RP11-796G6.1, RPL17-C18orf32, RWDD1, SEL1L, SEMA3A, SEMA3D, SGCB,
SLC38A1, SLC38A2, SLC8A1, SLFN5, SMARCAD1, SMPDL3A, SNX25, SOX4, SPIN4, SRD5A2, SRPX, SSTR1, STC2, SUCO, TARS1, TBC1D15, TBC1D23, TBC1D4, TCEAL2, TDRD7, TEC, TENM1, TES, TLE4, TMEM181,
TMEM220, TMEM47, TMOD3, TMSB4XP6, TP63, TRAK2, TRIM34, TRMT11, TSPAN13, TXK, UNC13C, URGCP-MRPS24, USP25, VAV3, VIT, ZBED10P, ZBTB14, ZC3H12B, ZC4H2, ZNF385D, ZNF562, ZNF578, ZNF585B, ZNF697, ZNF736
